CRCGN015_MCF10A_48H:D14
Homo sapiens, Harmonizome dataset Carcinogenome Chemical Perturbation Carcinogenicity Signatures

1,1,1-trichloroethane, technical grade 32.81 um perturbation at 48 h in MCF10A (Carcinogenome)

Set type: small molecule perturbation
Association: gene-small molecule perturbation associations by differential expression of gene following small molecule perturbation
Measurement: gene expression by L1000 assay

Increased expression (7):
- PRKCH (protein kinase C eta)
- LAGE3 (L antigen family member 3)
- TIMM22 (translocase of inner mitochondrial membrane 22)
- ABCF3 (ATP binding cassette subfamily F member 3)
- ANO10 (anoctamin 10)
- ZNF589 (zinc finger protein 589)
- TSEN2 (tRNA splicing endonuclease subunit 2)

Decreased expression (7):
BAG3, PSMD10, S100A8, KRT14, HACD3, SNX7, ATG4A
